# CPC006 RMUGS 6H-15-deoxy-?12,14-prostaglandin j2-10.0

Organism: Homo sapiens
Source: Enrichr library LINCS L1000 Chem Pert
Set type: genes differentially expressed after treatment with a drug or compound
Resource: https://clue.io/

Up-regulated or higher (57):
- YME1L1 (YME1 like 1 ATPase)
- HAVCR1 (hepatitis A virus cellular receptor 1)
- APOA1 (apolipoprotein A1)
- NPHS2 (NPHS2 stomatin family member, podocin)
- PPFIBP2 (PPFIB scaffold protein 2)
- KCNJ5 (potassium inwardly rectifying channel subfamily J member 5)
- CYCS (cytochrome c, somatic)
- MTMR7 (myotubularin related protein 7)
- PPIA (peptidylprolyl isomerase A)
- IQGAP1 (IQ motif containing GTPase activating protein 1)
- RPAP1 (RNA polymerase II associated protein 1)
- ALDOB (aldolase, fructose-bisphosphate B)
- IFT81 (intraflagellar transport 81)
- SYNGR3 (synaptogyrin 3)
- BTN3A3 (butyrophilin subfamily 3 member A3)
- AGER (advanced glycosylation end-product specific receptor)
- ATP5MJ (ATP synthase membrane subunit j)
- PTK2B (protein tyrosine kinase 2 beta)
- KCND3 (potassium voltage-gated channel subfamily D member 3)
- RTN3 (reticulon 3)
- HNRNPA3 (heterogeneous nuclear ribonucleoprotein A3)
- PRAF2 (PRA1 domain family member 2)
- DTNA (dystrobrevin alpha)
- WASHC3 (WASH complex subunit 3)
- JUN (Jun proto-oncogene, AP-1 transcription factor subunit)
- SLC27A3 (solute carrier family 27 member 3)
- LSM14A (LSM14A mRNA processing body assembly factor)
- ARHGEF16 (Rho guanine nucleotide exchange factor 16)
- MICALL1 (MICAL like 1)
- NOC2L (NOC2 like nucleolar associated transcriptional repressor)
- BATF (basic leucine zipper ATF-like transcription factor)
- AKAP9 (A-kinase anchoring protein 9)
- PRKCI (protein kinase C iota)
- CENPC (centromere protein C)
- TBX10 (T-box transcription factor 10)
- NBR1 (NBR1 autophagy cargo receptor)
- CEND1 (cell cycle exit and neuronal differentiation 1)
- NCR3 (natural cytotoxicity triggering receptor 3)
- ANO3 (anoctamin 3)
- A4GALT (alpha 1,4-galactosyltransferase (P1PK blood group))
- ACAA2 (acetyl-CoA acyltransferase 2)
- NRP1 (neuropilin 1)
- ITPR1 (inositol 1,4,5-trisphosphate receptor type 1)
- CDH3 (cadherin 3)
- PPM1G (protein phosphatase, Mg2+/Mn2+ dependent 1G)
- ABR (ABR activator of RhoGEF and GTPase)
- ABCC8 (ATP binding cassette subfamily C member 8)
- METTL4 (methyltransferase 4, N6-adenosine)
- CERS4 (ceramide synthase 4)
- MAP2K2 (mitogen-activated protein kinase kinase 2)
- DDX27 (DEAD-box helicase 27)
- JMJD7 (jumonji domain containing 7)
- CASKIN2 (CASK interacting protein 2)
- HUNK (hormonally up-regulated Neu-associated kinase)
- CLCN7 (Cl-/H+ antiporter 7)
- TES (testin LIM domain protein)
- LOC100170939

Down-regulated or lower (31):
ADAM20 ALDH4A1 ANKRD10 ARHGAP35 ASGR2 ASL ATXN1 ATXN7L1 BCR CALM1 CAPRIN2 CD164 CD207 CD33 CHI3L1 CMPK1 CORO1A CPNE3 CTNND1 DDX52 DNAJC16 DOCK9 ELAVL1 ENOX2 GATA4
GRTP1 IFNA2 IKBKE PPP1R17 PPP2R5D ZNF862
